# buflomedil-3274

Organism: Homo sapiens
Source: Harmonizome dataset CMAP Signatures of Differentially Expressed Genes for Small Molecules
Set type: small molecule perturbation
Association: gene-small molecule associations by differential expression of gene following small molecule perturbation
Measurement: gene expression by microarray

Increased expression (98):
- A1CF (APOBEC1 complementation factor)
- ABCA7 (ATP binding cassette subfamily A member 7)
- ABCC2 (ATP binding cassette subfamily C member 2)
- ADAM28 (ADAM metallopeptidase domain 28)
- ADGRL1 (adhesion G protein-coupled receptor L1)
- ALG12 (ALG12 alpha-1,6-mannosyltransferase)
- ANGEL2 (angel homolog 2)
- ATP6V0A2 (ATPase H+ transporting V0 subunit a2)
- ATP7A (ATPase copper transporting alpha)
- CACNA1H (calcium voltage-gated channel subunit alpha1 H)
- CD58 (CD58 molecule)
- CLCF1 (cardiotrophin like cytokine factor 1)
- CORO7 (coronin 7)
- CTSZ (cathepsin Z)
- DBF4B (DBF4B-CDC7 kinase regulatory subunit)
- DCN (decorin)
- DEF6 (DEF6 guanine nucleotide exchange factor)
- DNAAF11 (dynein axonemal assembly factor 11)
- EDA (ectodysplasin A)
- EGFL7 (EGF like domain multiple 7)
- EPHB2 (EPH receptor B2)
- EPN1 (epsin 1)
- ERC2-IT1 (ERC2 intronic transcript 1)
- ETV4 (ETS variant transcription factor 4)
- FAM76A (family with sequence similarity 76 member A)
- FBXL7 (F-box and leucine rich repeat protein 7)
- FLT4 (fms related receptor tyrosine kinase 4)
- FRMD1 (FERM domain containing 1)
- FSCN1 (fascin actin-bundling protein 1)
- FST (follistatin)
- GCNT1 (glucosaminyl (N-acetyl) transferase 1)
- GRB10 (growth factor receptor bound protein 10)
- GYPB (glycophorin B (MNS blood group))
- HAP1 (huntingtin associated protein 1)
- HOXC8 (homeobox C8)
- HPS1 (HPS1 biogenesis of lysosomal organelles complex 3 subunit 1)
- IDI2-AS1 (IDI2 antisense RNA 1)
- IFT27 (intraflagellar transport 27)
- IL17RC (interleukin 17 receptor C)
- IL5RA (interleukin 5 receptor subunit alpha)
- IRF2BP1 (interferon regulatory factor 2 binding protein 1)
- KANSL3 (KAT8 regulatory NSL complex subunit 3)
- LRP2 (LDL receptor related protein 2)
- LRRC15 (leucine rich repeat containing 15)
- LTBP2 (latent transforming growth factor beta binding protein 2)
- MAPK13 (mitogen-activated protein kinase 13)
- MARCKS (myristoylated alanine rich protein kinase C substrate)
- MLANA (melan-A)
- MTRF1L (mitochondrial translation release factor 1 like)
- MUC3B (mucin 3B, cell surface associated)
- MXD4 (MAX dimerization protein 4)
- MYL4 (myosin light chain 4)
- NME5 (NME/NM23 family member 5)
- NPFFR1 (neuropeptide FF receptor 1)
- NR4A1 (nuclear receptor subfamily 4 group A member 1)
- NRSN2 (neurensin 2)
- NUMA1 (nuclear mitotic apparatus protein 1)
- OR2F1 (olfactory receptor family 2 subfamily F member 1)
- PCDH11Y (protocadherin 11 Y-linked)
- PCDHA5 (protocadherin alpha 5)
- PCDHB3 (protocadherin beta 3)
- PDCD6 (programmed cell death 6)
- PER1 (period circadian regulator 1)
- PLAC1 (placenta associated 1)
- PLK4 (polo like kinase 4)
- PORCN (porcupine O-acyltransferase)
- PRRC2A (proline rich coiled-coil 2A)
- RAD54L2 (RAD54 like 2)
- RCN1 (reticulocalbin 1)
- RHEB (Ras homolog, mTORC1 binding)
- RPL10L (ribosomal protein L10 like)
- RPS3A (ribosomal protein S3A)
- RYR2 (ryanodine receptor 2)
- S100A6 (S100 calcium binding protein A6)
- SETD1A (SET domain containing 1A, histone lysine methyltransferase)
- SFTPB (surfactant protein B)
- SIGLEC8 (sialic acid binding Ig like lectin 8)
- SKI (SKI proto-oncogene)
- SLC22A14 (solute carrier family 22 member 14)
- SLC22A17 (solute carrier family 22 member 17)
- SLC47A1 (solute carrier family 47 member 1)
- SNCG (synuclein gamma)
- SPEG (striated muscle enriched protein kinase)
- SPOCK2 (SPARC (osteonectin), cwcv and kazal like domains proteoglycan 2)
- STK17B (serine/threonine kinase 17b)
- STX7 (syntaxin 7)
- STYK1 (STY kinase 1)
- SYCP2 (synaptonemal complex protein 2)
- TBX19 (T-box transcription factor 19)
- TNFRSF10C (TNF receptor superfamily member 10c)
- TRIM21 (tripartite motif containing 21)
- UBTD1 (ubiquitin domain containing 1)
- UCN (urocortin)
- UTP14A (UTP14A small subunit processome component)
- VLDLR (very low density lipoprotein receptor)
- VN1R1 (vomeronasal 1 receptor 1)
- WNT16 (Wnt family member 16)
- ZNF747 (zinc finger protein 747)

Decreased expression (97):
- ADAP2 (ArfGAP with dual PH domains 2)
- ADM (adrenomedullin)
- APBB3 (amyloid beta precursor protein binding family B member 3)
- ARHGAP12 (Rho GTPase activating protein 12)
- ATP8B1 (ATPase phospholipid transporting 8B1)
- BCL2L2 (BCL2 like 2)
- CDKN2AIP (CDKN2A interacting protein)
- CEP192 (centrosomal protein 192)
- CEPT1 (choline/ethanolamine phosphotransferase 1)
- CHKB (choline kinase beta)
- CHRM3 (cholinergic receptor muscarinic 3)
- CNN2 (calponin 2)
- COPG1 (coat protein complex I subunit gamma 1)
- CST6 (cystatin E/M)
- CYP26A1 (cytochrome P450 family 26 subfamily A member 1)
- DEAF1 (DEAF1 transcription factor)
- DHX35 (DEAH-box helicase 35)
- DNAJC28 (DnaJ heat shock protein family (Hsp40) member C28)
- DNAJC3 (DnaJ heat shock protein family (Hsp40) member C3)
- DRC8 (dynein regulatory complex subunit 8)
- EIF2S3 (eukaryotic translation initiation factor 2 subunit gamma)
- EPPK1 (epiplakin 1)
- ERCC4 (ERCC excision repair 4, endonuclease catalytic subunit)
- ETAA1 (ETAA1 activator of ATR kinase)
- EXD3 (exonuclease 3'-5' domain containing 3)
- EXTL2 (exostosin like glycosyltransferase 2)
- FLRT3 (fibronectin leucine rich transmembrane protein 3)
- GATC (glutamyl-tRNA amidotransferase subunit C)
- GCC1 (GRIP and coiled-coil domain containing 1)
- GFPT2 (glutamine--fructose-6-phosphate transaminase 2)
- GINS4 (GINS complex subunit 4)
- GPRASP1 (G protein-coupled receptor associated sorting protein 1)
- GTF2H2B (general transcription factor IIH subunit 2B (pseudogene))
- H2AC14 (H2A clustered histone 14)
- H2AC18 (H2A clustered histone 18)
- HIRA (histone cell cycle regulator)
- HNRNPUL2 (heterogeneous nuclear ribonucleoprotein U like 2)
- IL17RA (interleukin 17 receptor A)
- IL4R (interleukin 4 receptor)
- IRAK4 (interleukin 1 receptor associated kinase 4)
- IRF6 (interferon regulatory factor 6)
- KLHL26 (kelch like family member 26)
- LOC100287590
- LPXN (leupaxin)
- MAPKBP1 (mitogen-activated protein kinase binding protein 1)
- MBOAT2 (membrane bound glycerophospholipid O-acyltransferase 2)
- MICAL3 (microtubule associated monooxygenase, calponin and LIM domain containing 3)
- MINDY3 (MINDY lysine 48 deubiquitinase 3)
- MSL1 (MSL complex subunit 1)
- NAV2 (neuron navigator 2)
- NDE1 (nudE neurodevelopment protein 1)
- NELFE (negative elongation factor complex member E)
- NPY1R (neuropeptide Y receptor Y1)
- NR1D2 (nuclear receptor subfamily 1 group D member 2)
- NUTF2 (nuclear transport factor 2)
- OSBPL11 (oxysterol binding protein like 11)
- OVOL1 (ovo like transcriptional repressor 1)
- PALS1 (protein associated with LIN7 1, MAGUK p55 family member)
- POLR1HASP (POLR1H antisense, pseudogene)
- PRR4 (proline rich 4)
- RCOR3 (REST corepressor 3)
- RIPK1 (receptor interacting serine/threonine kinase 1)
- RNF122 (ring finger protein 122)
- RNF170 (ring finger protein 170)
- RNF2 (ring finger protein 2)
- RPL23AP32 (ribosomal protein L23a pseudogene 32)
- RWDD3 (RWD domain containing 3)
- SCAI (suppressor of cancer cell invasion)
- SCN1B (sodium voltage-gated channel beta subunit 1)
- SECTM1 (secreted and transmembrane 1)
- SGK1 (serum/glucocorticoid regulated kinase 1)
- SH3BGR (SH3 domain binding glutamate rich protein)
- SIGLEC15 (sialic acid binding Ig like lectin 15)
- SLC17A5 (solute carrier family 17 member 5)
- SLC25A23 (solute carrier family 25 member 23)
- SLC68A1 (solute carrier family 68 member 1)
- SLC9A8 (solute carrier family 9 member A8)
- SPIDR (scaffold protein involved in DNA repair)
- SRPX (sushi repeat containing protein X-linked)
- ST3GAL5 (ST3 beta-galactoside alpha-2,3-sialyltransferase 5)
- SUZ12P1 (SUZ12 pseudogene 1)
- TAF13 (TATA-box binding protein associated factor 13)
- THNSL1 (threonine synthase like 1)
- TIMM50 (translocase of inner mitochondrial membrane 50)
- TOP6BL (TOP6B like initiator of meiotic double strand breaks)
- TRIM5 (tripartite motif containing 5)
- WDR62 (WD repeat domain 62)
- WDR76 (WD repeat domain 76)
- XRCC2 (X-ray repair cross complementing 2)
- YARS2 (tyrosyl-tRNA synthetase 2)
- ZBTB3 (zinc finger and BTB domain containing 3)
- ZNF16 (zinc finger protein 16)
- ZNF324 (zinc finger protein 324)
- ZNF652 (zinc finger protein 652)
- ZNF669 (zinc finger protein 669)
- ZNF816 (zinc finger protein 816)
- ZSCAN9 (zinc finger and SCAN domain containing 9)
